iohexol
Homo sapiens, DSigDB

Evidence: expression signature from Connectivity Map microarrays

Down in HL60 cells (140):
- ABHD18 (abhydrolase domain containing 18)
- AK2 (adenylate kinase 2)
- ALMS1 (ALMS1 centrosome and basal body associated protein)
- ANP32A-IT1 (ANP32A intronic transcript 1)
- API5 (apoptosis inhibitor 5)
- ARL17A (ARF like GTPase 17A)
- ARL17B (ARF like GTPase 17B)
- ATM (ATM serine/threonine kinase)
- ATP6V1G2-DDX39B (ATP6V1G2-DDX39B readthrough (NMD candidate))
- BAX (BCL2 associated X, apoptosis regulator)
- BAZ1B (bromodomain adjacent to zinc finger domain 1B)
- BCLAF1 (BCL2 associated transcription factor 1)
- BST2 (bone marrow stromal cell antigen 2)
- BTK (Bruton tyrosine kinase)
- C8orf60
- CCNE2 (cyclin E2)
- CFDP1 (chromatin remodeling protein CFDP1)
- CFLAR (CASP8 and FADD like apoptosis regulator)
- CHD1L (chromodomain helicase DNA binding protein 1 like)
- CHTOP (chromatin target of PRMT1)
- COG5 (component of oligomeric golgi complex 5)
- COPA (coat protein complex I subunit alpha)
- CYP2R1 (cytochrome P450 family 2 subfamily R member 1)
- CYRIB (CYFIP related Rac1 interactor B)
- DDX39B (DExD-box helicase 39B)
- EDEM3 (ER degradation enhancing alpha-mannosidase like protein 3)
- EIF4A1 (eukaryotic translation initiation factor 4A1)
- EML2 (EMAP like 2)
- ENOSF1 (enolase superfamily member 1)
- EZR (ezrin)
- FLCN (folliculin)
- FLJ42627 (uncharacterized LOC645644)
- FUS (FUS DNA/RNA binding protein)
- GANAB (glucosidase II alpha subunit)
- GINS4 (GINS complex subunit 4)
- GNL3L (G protein nucleolar 3 like)
- GOLGA4 (golgin A4)
- GOLGA8A (golgin A8 family member A)
- GOLGA8B (golgin A8 family member B)
- GTF2F1 (general transcription factor IIF subunit 1)
- GTF2H3 (general transcription factor IIH subunit 3)
- GUSBP3 (GUSB pseudogene 3)
- GUSBP9 (GUSB pseudogene 9)
- HACD3 (3-hydroxyacyl-CoA dehydratase 3)
- HELLS (helicase, lymphoid specific)
- HIRA (histone cell cycle regulator)
- HMGCS1 (3-hydroxy-3-methylglutaryl-CoA synthase 1)
- HNRNPA0 (heterogeneous nuclear ribonucleoprotein A0)
- HNRNPA1 (heterogeneous nuclear ribonucleoprotein A1)
- HNRNPF (heterogeneous nuclear ribonucleoprotein F)
- HNRNPH1 (heterogeneous nuclear ribonucleoprotein H1)
- HNRNPH3 (heterogeneous nuclear ribonucleoprotein H3)
- HSPD1 (heat shock protein family D (Hsp60) member 1)
- IL17RA (interleukin 17 receptor A)
- LAMP1 (lysosome associated membrane protein 1)
- LOC100653061
- LOC613037
- LRIG2 (leucine rich repeats and immunoglobulin like domains 2)
- LRRC37A3 (leucine rich repeat containing 37 member A3)
- MAP2K5 (mitogen-activated protein kinase kinase 5)
- MAP4 (microtubule associated protein 4)
- MAT2A (methionine adenosyltransferase 2A)
- MED13L (mediator complex subunit 13L)
- MED18 (mediator complex subunit 18)
- MIR612 (microRNA 612)
- MPHOSPH8 (M-phase phosphoprotein 8)
- NBPF1 (NBPF member 1)
- NBPF10 (NBPF member 10)
- NBPF12 (NBPF member 12)
- NBPF9 (NBPF member 9)
- NEAT1 (nuclear paraspeckle assembly transcript 1)
- NFATC2IP (nuclear factor of activated T cells 2 interacting protein)
- NFATC3 (nuclear factor of activated T cells 3)
- NGLY1 (N-glycanase 1)
- NOTCH2NLA (notch 2 N-terminal like A)
- NPIPB11 (nuclear pore complex interacting protein family member B11)
- NPIPB3 (nuclear pore complex interacting protein family member B3)
- NPIPB4 (nuclear pore complex interacting protein family member B4)
- NPIPB5 (nuclear pore complex interacting protein family member B5)
- PCNX1 (pecanex 1)
- PDAP1 (PDGFA associated protein 1)
- PLEKHA2 (pleckstrin homology domain containing A2)
- PMVK (phosphomevalonate kinase)
- POGZ (pogo transposable element derived with ZNF domain)
- POLR2J2 (RNA polymerase II subunit J2)
- POLR2J3 (RNA polymerase II subunit J3)
- POLR2J4 (RNA polymerase II subunit J4 (pseudogene))
- PRRG4 (proline rich and Gla domain 4)
- PWARSN (Prader Willi/Angelman region RNA, SNRPN neighbor)
- RIOK3 (RIO kinase 3)
- RNF125 (ring finger protein 125)
- RNGTT (RNA guanylyltransferase and 5'-phosphatase)
- RPP14 (ribonuclease P/MRP subunit p14)
- SDF2L1 (stromal cell derived factor 2 like 1)
- SDHC (succinate dehydrogenase complex subunit C)
- SH2D3C (SH2 domain containing 3C)
- SKIL (SKI like proto-oncogene)
- SLC25A36 (solute carrier family 25 member 36)
- SLC25A37 (solute carrier family 25 member 37)
- SLC35E1 (solute carrier family 35 member E1)
- SNORA48 (small nucleolar RNA, H/ACA box 48)
- SNORA67 (small nucleolar RNA, H/ACA box 67)
- SNORD10 (small nucleolar RNA, C/D box 10)
- SNORD107 (small nucleolar RNA, C/D box 107)
- SNORD115-13 (small nucleolar RNA, C/D box 115-13)
- SNORD115-26 (small nucleolar RNA, C/D box 115-26)
- SNORD115-7 (small nucleolar RNA, C/D box 115-7)
- SNORD116-28 (small nucleolar RNA, C/D box 116-28)
- SNORD84 (small nucleolar RNA, C/D box 84)
- SNRK (SNF related kinase)
- SNRPN (small nuclear ribonucleoprotein polypeptide N)
- SNURF (SNRPN upstream open reading frame)
- SPDYE2 (speedy/RINGO cell cycle regulator family member E2)
- SPN (sialophorin)
- SRSF5 (serine and arginine rich splicing factor 5)
- SSR3 (signal sequence receptor subunit 3)
- STAG3L1 (STAG3 cohesin complex component like 1 (pseudogene))
- SUGP2 (SURP and G-patch domain containing 2)
- TDG (thymine DNA glycosylase)
- TMC6 (transmembrane channel like 6)
- TMEM63A (transmembrane protein 63A)
- TPR (translocated promoter region, nuclear basket protein)
- TRMT2B (tRNA methyltransferase 2B)
- TUBGCP4 (tubulin gamma complex component 4)
- UBXN7 (UBX domain protein 7)
- UPK3BL1 (uroplakin 3B like 1)
- USP22 (ubiquitin specific peptidase 22)
- VPS37A (VPS37A subunit of ESCRT-I)
- WDR1 (WD repeat domain 1)
- WHR1 (winged helix repair factor 1)
- XRCC2 (X-ray repair cross complementing 2)
- ZMYND8 (zinc finger MYND-type containing 8)
- ZNF136 (zinc finger protein 136)
- ZNF160 (zinc finger protein 160)
- ZNF22 (zinc finger protein 22)
- ZNF224 (zinc finger protein 224)
- ZNF264 (zinc finger protein 264)
- ZNF37A (zinc finger protein 37A)
- ZNF451 (zinc finger protein 451)
- ZNF652 (zinc finger protein 652)

Up in HL60 cells (14):
AP2B1, APP, NPM3, RAB5C, RAC3, RBM5, SEC23IP, SH3BP2, SLC16A3, SLC35E2A, SLC6A8, SRP72, ZNF124, ZNF395

Up in PC3 cells (2):
- ATM (ATM serine/threonine kinase)
- SMARCA2 (SWI/SNF related BAF chromatin remodeling complex subunit ATPase 2)
